CPC006 NCIH1694 6H-ptb1-10.0
Homo sapiens, Enrichr library LINCS L1000 Chem Pert

Set type: genes differentially expressed after treatment with a drug or compound
Resource: https://clue.io/

Up-regulated or higher (122):
ABHD2, ACSL5, ADAMTS8, ADM, AIPL1, AK4, AKAP13, ALDH18A1, ALG12, AMPD2, ANO1, ANXA2P1, AP1M2, APMAP, APOOL, ARFRP1, ARHGDIA, ASAH1, ATAD2, ATP5PO, B4GALT1, B9D2, BCL2A1, BMP2K, BNIP3,
BRAP, BRF2, BTNL8, BUB1, CAPZA2, CARD8, CCL19, CD86, CDC14B, CDKN1C, CENPN, CEP135, CGGBP1, CLCNKB, CNOT7, CREB3L1, DDX31, DNPH1, DPY19L2P2, DYRK2, EIF4ENIF1, ELL, EN2, ENPP1, ENTPD4,
ERAP1, ESR1, EYA2, FBXW10B, FTSJ1, FZD1, GAP43, GFAP, GNAI3, GORASP2, GRM1, H2BC8, HDC, HLA-DRA, IFNA2, IGF2R, IGFALS, IL21R, ITGB5, ITGB6, JUN, KCNJ1, KCNJ12, KIR2DS3, KLRC3,
KNOP1, KRT10, KRT5, KRT84, LAMA4, LILRB3, LMX1B, LOC100505960, MAP2K2, MEIS3P1, MRPL24, MTMR7, NBR1, NCR3, NFX1, NPAS1, NRG1, OCM2, OGG1, OR2W1, PDE4DIP, PDIA6, PGRMC1, PIGF, PTPN22,
PVR, RASGRF1, RBM6, SEC61A2, SLC66A2, SMG7-AS1, SMYD3, SND1-IT1, SNTB2, SZRD1, TCF3, TCP10L3, TG, UTP25, WNT7A, WSB2, XPNPEP2, ZFP36, ZNF787, ZNF79, ZNHIT3, ZNHIT6

Down-regulated or lower (111):
- CYP1A2 (cytochrome P450 family 1 subfamily A member 2)
- RELB (RELB proto-oncogene, NF-kB subunit)
- FBN1 (fibrillin 1)
- GALE (UDP-galactose-4-epimerase)
- MAP3K4 (mitogen-activated protein kinase kinase kinase 4)
- ACOT9 (acyl-CoA thioesterase 9)
- ATXN1 (ataxin 1)
- ALX3 (ALX homeobox 3)
- ILK (integrin linked kinase)
- GATA2 (GATA binding protein 2)
- AKR1A1 (aldo-keto reductase family 1 member A1)
- GLI2 (GLI family zinc finger 2)
- FGA (fibrinogen alpha chain)
- TLE1 (TLE family member 1, transcriptional corepressor)
- TARBP1 (tRNA guanosine 2 -O-methyltransferase TARBP1)
- CEBPE (CCAAT enhancer binding protein epsilon)
- INPP4B (inositol polyphosphate-4-phosphatase type II B)
- MICALL1 (MICAL like 1)
- SINHCAF (SIN3-HDAC complex associated factor)
- KIAA0509
- MYO10 (myosin X)
- IGHA1 (immunoglobulin heavy constant alpha 1)
- CDC23 (cell division cycle 23)
- KEAP1 (kelch like ECH associated protein 1)
- COL8A1 (collagen type VIII alpha 1 chain)
- ZMIZ1 (zinc finger MIZ-type containing 1)
- LGALS8 (galectin 8)
- BTD (biotinidase)
- APOBEC3A (apolipoprotein B mRNA editing enzyme catalytic subunit 3A)
- CYP4A11 (cytochrome P450 family 4 subfamily A member 11)
- NPAS2 (neuronal PAS domain protein 2)
- ANKRA2 (ankyrin repeat family A member 2)
- CTNND1 (catenin delta 1)
- WASHC3 (WASH complex subunit 3)
- NOP14-AS1 (NOP14 antisense RNA 1)
- PRPF4 (pre-mRNA splicing tri-snRNP complex factor PRPF4)
- C2 (complement C2)
- C2CD2 (C2 calcium dependent domain containing 2)
- FCER1G (Fc epsilon receptor Ig)
- PARP1 (poly(ADP-ribose) polymerase 1)
- RBKS (ribokinase)
- IL6ST (interleukin 6 cytokine family signal transducer)
- RFC2 (replication factor C subunit 2)
- RAB2A (RAB2A, member RAS oncogene family)
- CEP85 (centrosomal protein 85)
- ARFGAP1 (ARF GTPase activating protein 1)
- PCBD1 (pterin-4 alpha-carbinolamine dehydratase 1)
- DMPK (DM1 protein kinase)
- CAB39 (calcium binding protein 39)
- AOAH (acyloxyacyl hydrolase)
- ZNF821 (zinc finger protein 821)
- ITGB4 (integrin subunit beta 4)
- FSD1 (fibronectin type III and SPRY domain containing 1)
- CSRP1 (cysteine and glycine rich protein 1)
- TSPAN4 (tetraspanin 4)
- AOX1 (aldehyde oxidase 1)
- MLEC (malectin)
- LOX (lysyl oxidase)
- DDB2 (damage specific DNA binding protein 2)
- FLJ42627 (uncharacterized LOC645644)
- HMBS (hydroxymethylbilane synthase)
- C3 (complement C3)
- ERBB2 (erb-b2 receptor tyrosine kinase 2)
- TCEA2 (transcription elongation factor A2)
- NOLC1 (nucleolar and coiled-body phosphoprotein 1)
- CYP2E1 (cytochrome P450 family 2 subfamily E member 1)
- APOE (apolipoprotein E)
- ARID1A (AT-rich interaction domain 1A)
- GNRHR (gonadotropin releasing hormone receptor)
- ALPG (alkaline phosphatase, germ cell)
- FBXL6 (F-box and leucine rich repeat protein 6)
- HHEX (hematopoietically expressed homeobox)
- CXCR4 (C-X-C motif chemokine receptor 4)
- CDH3 (cadherin 3)
- MIIP (migration and invasion inhibitory protein)
- ITGA4 (integrin subunit alpha 4)
- EIF4A1 (eukaryotic translation initiation factor 4A1)
- CTSL (cathepsin L)
- TES (testin LIM domain protein)
- CBR3 (carbonyl reductase 3)
- CHST2 (carbohydrate sulfotransferase 2)
- DHRS2 (dehydrogenase/reductase 2)
- KCNQ2 (potassium voltage-gated channel subfamily Q member 2)
- BCAT1 (branched chain amino acid transaminase 1)
- SLC35F2 (solute carrier family 35 member F2)
- ANKRD12 (ankyrin repeat domain 12)
- DIAPH2-AS1 (DIAPH2 antisense RNA 1)
- ZNF862 (zinc finger protein 862)
- AKIRIN2-AS1
- IGF2R (insulin like growth factor 2 receptor)
- CCDC85B (coiled-coil domain containing 85B)
- CAPN1 (calpain 1)
- PTK2B (protein tyrosine kinase 2 beta)
- IGF2BP2 (insulin like growth factor 2 mRNA binding protein 2)
- MCTP1 (multiple C2 and transmembrane domain containing 1)
- ZNF83 (zinc finger protein 83)
- PWP1 (PWP1 homolog, endonuclein)
- STMN1 (stathmin 1)
- COL4A3 (collagen type IV alpha 3 chain)
- CFAP68 (cilia and flagella associated protein 68)
- INO80B (INO80 complex subunit B)
- HERC2P3 (HERC2 pseudogene 3)
- TXNRD1 (thioredoxin reductase 1)
- CD320 (CD320 molecule)
- MLLT11 (MLLT11 transcription factor 7 cofactor)
- KAT6A (lysine acetyltransferase 6A)
- BECN1 (beclin 1)
- JADE2 (jade family PHD finger 2)
- WASHC4 (WASH complex subunit 4)
- FLJ11292
- OSBPL7 (oxysterol binding protein like 7)
